Organism: Homo sapiens
Source: Enrichr library RNAseq Automatic GEO Signatures Human
Set type: genes differentially expressed between conditions of a GEO RNA-seq study

Up-regulated or higher (250):
MT2A, TSC22D1, DCBLD2, SEL1L3, CRIP1, PORCN, RFTN1, NCKAP5, PSMB8, GFPT2, COL4A5, ARHGAP31, EEF1A2, MGAT5B, COXFA4L3, HAS2, LIMK1, RUNX2, BAIAP2, VDR, STK17A, PLOD2, PHYH, GLIPR1, TRAF1,
ATF5, GOLGA7B, RPP25, SYT13, DGAT2, NNMT, ETS2, VAT1, KITLG, PTGS2, KCNAB2, GNAI1, C1QTNF1, CLDN2, LAYN, RND3, FHOD1, TNS4, TSPAN7, TSC22D3, FBXO32, CA8, TP53I3, RTL8B, CTSC,
SEMA4B, TSPAN5, FAM3C, C1S, S1PR3, NAGK, RASGRF2, NRCAM, COL6A1, ARSJ, CXCL5, SLC1A1, IFI30, IRAK2, LTBP2, COL6A2, TGM2, CD55, ANKRD29, ALDH3A1, CD82, NFE2L3, UBE2L6, MFGE8, CDCP1,
NPC2, TNFSF9, EVA1C, TNC, SPP1, RAB13, MELTF, MOB3B, KCNF1, PTGES, SLC27A2, SFRP5, IER5, AMPD3, CLMP, SEC14L1, PPIF, SPHK1, PRKCE, AVPI1, HMOX1, STC1, BCAR3, SHC1, BP-21264C1.1,
KIRREL3, LACTB, CACNG6, CRISPLD2, SCPEP1, PDP1, DNAJC12, SUSD1, GREM1, LGALS3BP, RRAD, FOSL1, ITGB3, SLC16A3, PADI2, PLIN2, TPPP, LPCAT1, CHST15, HEG1, HSPA2, PLAU, MR1, SPART, PAPPA,
GPR176, SLCO2B1, GRN, ANTXR2, ADAM19, GPX1, CCND3, TMOD1, CTSL, APOBEC3B, FOXRED2, MORC4, RASSF10, HAPLN3, KIAA1549, FAM133A, KLHL21, TCN2, ADI1, GBA1, DDX60L, CD38, CD99L2, B2M, HPCAL1,
HTRA3, SMAD2, COL4A6, QSOX1, ZNF185, SMOX, GAA, RSPO3, SFRP1, CDKN1A, ADAM12, HTRA1, ITPRID2, TUBB3, ORAI3, STAMBPL1, KYNU, AKR1C1, JCAD, RUNX3, NAMPT, PDE10A, KLF6, CPM, TPT1,
C11orf68, LIFR, CTSB, CCDC9B, ITGA2, CD70, FXYD5, ITPRIP, ANXA10, SVIL, FHOD3, VIM, ACO1, RABAC1, PHLDA1, ANPEP, NCEH1, ECM1, BIRC3, IDS, STC2, CD68, FBN1, SRGN, APOL6,
AP1S2, RPS6KA5, CD44, CD47, CYBRD1, NAV3, PKN1, NID2, ATP10D, TYMP, RAB3B, BMAL2, TGFBR2, SQOR, SFN, KCNMA1, SLC16A2, CTSD, FHL2, LYPD1, DPYSL3, SMOC1, PALM2AKAP2, PMEPA1, MCL1,
PLA2G4A, MLLT11, ANTXR1, H2AJ, WLS, ABCA1, CASK, NT5E, TGFB1, PDK4, AK5, LGALS1, CRIP2, LDOC1, MMD, IFI16, SLC2A12, SERPINE2, NRG1, FOSL2, RIN1, PXDN, ABLIM3, DMBT1, NPC1

Down-regulated or lower (250):
DDX3Y, EIF1AY, STARD4, CCDC85C, UPK1B, SCD, FZD8, EDN1, KLF7, ST6GAL2, ATP8B1, SMARCC2, SLCO1B3, RTN4RL2, DIAPH3, NUP155, CUL3, CXXC5, IGFBP2, CEACAM6, GPC1, PTMA, PFKFB3, USP40, KDM5D,
PDE1C, TSPAN15, FN1, PROSER2, SPINT2, ZNF664, CACNA1G, RAB15, FGA, ZBED1, PCDHAC2, PLS1, CCN5, IRS2, NDUFS1, MGLL, CARS2, TNFAIP2, UTP14C, NUCLEOLIN, ABCC4, NCOR2, CPS1, ABCG2, KLF5,
STK24, AMIGO2, CCNYL1, SUGT1, RPL37, DAPK1, TXLNGY, NAB1, SEMA3C, TDG, MISP, DOCK9, ARID2, DIS3, FARSB, HMGCS1, MFSD6, RB1, PER2, ENAH, NOTCH3, ZFY, MED13L, SCN9A, TKT,
HGD, ADAMTS12, FLRT3, FGG, USP53, PUS1, NDFIP2, VPS36, POF1B, SLC9D1, ATP2A2, DCDC2, CKAP2, WWC1, IGFBP3, AGRN, MYBL2, RAP1GAP2, MARS1, SHROOM3, AGFG1, HACD2, EPB41L4A, ADM, ATG16L1,
NPY4R, ORC2, CYP24A1, ZDBF2, BMPR2, PLCXD1, SLC12A2, JPT2, IDH1, PCDH9, COL1A1, ITGAV, TMEM184A, STK26, SUB1, TMOD3, NTS, MTUS1, CUL4A, GLDC, UNC93B1, IPO5, NPTX1, GCLC, TUBA4A,
SULT2B1, FGFR4, CLDN1, TMEM120B, COL5A2, SLFN13, CAMK2N1, RPE, COBL, RPS4Y1, GPX2, SF3B1, GTPBP6, MYO1B, SLC22A3, PCID2, KRT4, SAMD11, S100P, ASMTL, PAWR, ACSL3, TRAP1, GLYR1, SLC7A5,
IER5L, KIF21A, DOK4, TPP2, HNF4A, ATIC, CNOT9, PRKAA1, CDC16, NHERF2, LITAF, NHSL3, UQCRC2, LAMP1, XRCC5, CDH17, AKAP17A, SYNPO2, PHLPP1, SEPTIN2, S100A10, NIPBL, RHOF, TUBGCP3, KRT7,
BRIX1, FA2H, GPC6, CBX5, UNC13D, SLC7A7, ANXA3, PDE3A, LLGL2, OBI1, SLC25A6, ID2, FZD5, CLINT1, RNF19A, KRT8, NCOA3, SKP2, HSPD1, TM9SF2, PDXK, RBM26, GALNT10, FGB, INAVA,
AGR2, MYRF, CDCA7L, MAGEA6, TARS1, RAP1GAP, PGD, OCLN, ELF3, TM4SF20, ID1, CACNA1H, TFDP1, ARHGEF7, ADGRG2, HSPE1, PCDHAC1, TSPAN13, KCTD15, HDLBP, ABCC1, NTRK3, FKBP4, DNM1, NPY4R2,
MYO15B, FBXL3, HR, SLFN11, B4GALT4, FBLIM1, CDK2AP1, MMP7, ERRFI1, KRT18, ALX1, INHBB, KPNA3, CYP4F11, RPS6KB1, STAT1, PTGFRN, TRIM6, KRT80, CTDSP2, UBAC2, PLCH1, C5, ULK1, LMO7

Gene list: A549 Rb1 Wild-Type Knockout GSE132722 1
Study: GSE132722
